Gene list: CPC014 HCC515 6H-BRD-K49865102-10.0
Species: Homo sapiens
Database: Enrichr library LINCS L1000 Chem Pert
Set type: genes differentially expressed after treatment with a drug or compound
Resource: https://clue.io/

Up-regulated or higher (49):
ABR ADRA1A ANGEL2 ANGPT2 ANKRD12 AP3S2 ARL6IP4 AZI2 BRD3OS BTF3P11 C11orf71 CASKIN2 CBLB CBLL1 CCDC59 CCND2 CD55 CD7 CD81 CLN3 CNOT8 COL4A3 DICER1 EHD2 EP300
ERG FAH FZD2 GLRX GRK6 HBS1L HSPH1 HTR2C HTR3A HUS1 IFT81 IGHM IL16 LIG3 MELK P2RY13 P2RY2 PARP2 PRCP PTGDR STUB1 TALDO1 WASHC3 XK

Down-regulated or lower (71):
- ABCA5 (ATP binding cassette subfamily A member 5)
- ABCA6 (ATP binding cassette subfamily A member 6)
- ACTG1 (actin gamma 1)
- ADM (adrenomedullin)
- AGL (amylo-alpha-1,6-glucosidase and 4-alpha-glucanotransferase)
- AKR1B1 (aldo-keto reductase family 1 member B)
- ALG12 (ALG12 alpha-1,6-mannosyltransferase)
- ALX3 (ALX homeobox 3)
- AMACR (alpha-methylacyl-CoA racemase)
- AMFR (autocrine motility factor receptor)
- ANKRA2 (ankyrin repeat family A member 2)
- APMAP (adipocyte plasma membrane associated protein)
- ATP2B1 (ATPase plasma membrane Ca2+ transporting 1)
- ATP2C1 (ATPase secretory pathway Ca2+ transporting 1)
- ATRX (ATRX chromatin remodeler)
- ATXN2L (ataxin 2 like)
- AURKA (aurora kinase A)
- BAHCC1 (BAH domain and coiled-coil containing 1)
- BHLHE40 (basic helix-loop-helix family member e40)
- CA4 (carbonic anhydrase 4)
- CACNB1 (calcium voltage-gated channel auxiliary subunit beta 1)
- CARMIL1 (capping protein regulator and myosin 1 linker 1)
- CCL18 (C-C motif chemokine ligand 18)
- CCL5 (C-C motif chemokine ligand 5)
- CCR9 (C-C motif chemokine receptor 9)
- CD164 (CD164 molecule)
- CD33 (CD33 molecule)
- CD47 (CD47 molecule)
- CDC14B (cell division cycle 14B)
- CDC40 (cell division cycle 40)
- CDV3 (CDV3 homolog)
- CFLAR (CASP8 and FADD like apoptosis regulator)
- CLN8 (CLN8 transmembrane ER and ERGIC protein)
- CNOT7 (CCR4-NOT transcription complex subunit 7)
- COPS7B (COP9 signalosome subunit 7B)
- COPS8 (COP9 signalosome subunit 8)
- CTSS (cathepsin S)
- CYP3A43 (cytochrome P450 family 3 subfamily A member 43)
- DDX17 (DEAD-box helicase 17)
- DKK3 (dickkopf Wnt signaling pathway inhibitor 3)
- DTNB (dystrobrevin beta)
- EHMT1 (euchromatic histone lysine methyltransferase 1)
- ENPP1 (ectonucleotide pyrophosphatase/phosphodiesterase 1)
- EPHA3 (EPH receptor A3)
- FAM149B1 (family with sequence similarity 149 member B1)
- FAM153A (family with sequence similarity 153 member A)
- FBLN1 (fibulin 1)
- GNA11 (G protein subunit alpha 11)
- GPD2 (glycerol-3-phosphate dehydrogenase 2)
- HDAC6 (histone deacetylase 6)
- HERPUD1 (homocysteine inducible ER protein with ubiquitin like domain 1)
- HFE (homeostatic iron regulator)
- HLA-DMA (major histocompatibility complex, class II, DM alpha)
- HNRNPAB (heterogeneous nuclear ribonucleoprotein A/B)
- IGFBP6 (insulin like growth factor binding protein 6)
- ILK (integrin linked kinase)
- KIF5C (kinesin family member 5C)
- LINC01565 (long independently transcribed non-coding RNA 1565)
- NALF1 (NALCN channel auxiliary factor 1)
- NPRL3 (NPR3 like, GATOR1 complex subunit)
- NR0B1 (nuclear receptor subfamily 0 group B member 1)
- NR0B2 (nuclear receptor subfamily 0 group B member 2)
- PCM1 (pericentriolar material 1)
- PLEKHH3 (pleckstrin homology, MyTH4 and FERM domain containing H3)
- PSMD9 (proteasome 26S subunit, non-ATPase 9)
- RAC2 (Rac family small GTPase 2)
- RTN2 (reticulon 2)
- SH3BP5 (SH3 domain binding protein 5)
- SLC37A4 (solute carrier family 37 member 4)
- SMNDC1 (survival motor neuron domain containing 1)
- SOS2 (SOS Ras/Rho guanine nucleotide exchange factor 2)
